Organism: Mus musculus (genes given as human orthologs)
Source: ChEA3 benchmark signatures
Content: genes that go down after a single transcription factor is knocked out, knocked down or overexpressed (GEO study)

Genes (195):
ACTR3, ADH1A, AHCY, AHSP, ALAS2, ALDH1A1, ALDH1L2, AP3S1, APOO, AQP12A, ARF4, ARFIP1, ASNS, ATP5PB, BNIP3, BTG1, CACYBP, CCKAR, CD24, CDHR1, CEL, CELA1, CELA2A, CELA3B, CHAC1,
CHORDC1, CITED2, CLK1, CLPS, CNIH1, COX6A1, CPA2, CTNNB1, CTRC, CTRL, CTSE, CUZD1, DAP, DDC, DDX3X, DEFB1, DEGS1, DEK, DERL3, DMBT1, DNAJB9, DSP, EDEM3, ELOVL5, EMB,
EMC2, ERO1B, EXPH5, FKBP1B, FMNL2, FNDC3A, GAD1, GATM, GGA1, GGH, GHR, GJD2, GLRX5, GNAI1, GNMT, GOLGA7, GP2, GPX1, H2AZ1, HACD1, HERPUD1, HMGN3, HNRNPA2B1, HNRNPA3, IDS,
IFRD1, IGLC2, IVNS1ABP, JCHAIN, KCTD12, KDM1B, KDM2B, KLF9, KLK1, KRTCAP2, LARP1, LCMT1, LGALSL, LIFR, MAGT1, MALAT1, MCFD2, MKI67, MT1A, MT2A, MUC1, NARS1, NEAT1, NEUROD1, NIPAL1,
NR1I4, ODC1, OLFM4, PAH, PCBD1, PCNA, PCNP, PDE3B, PDIA2, PLA2G1B, PLCXD2, PNLIP, PNLIPRP1, PNLIPRP2, PPIB, PPP1CB, PRDX4, PRSS1, PRSS3, PSAT1, PTF1A, PYCR1, QDPR, RAP1A, REG3A,
RGS2, RHAG, RHD, RHOQ, RIDA, RNASE1, RNASE4, RPL13A, RPL15, RPL22L1, RPL23A, RPL32, RPL34, RPL35, RPL36A, RPL37A, RPLP0, RPLP1, RPS12, RPS14, RPS2, RPS23, RPS26, RPS27L, RPS4X,
RPS7, RRBP1, RRM2, RRS1, SEC61G, SEL1L, SELENOP, SELENOS, SELENOT, SERINC1, SERINC3, SERP1, SERPINI2, SGK1, SH3BGRL, SLC2A2, SLC30A8, SLC4A1, SMIM14, SPCS1, SPCS2, SPCS3, SPTA1, SRSF5, SSR3,
SYCN, SYPL1, TENT5C, TFF2, TMED6, TMED9, TMEM263, TMEM97, TMX1, TRAM1, TSPAN13, TVP23B, UBE2E1, UBXN2A, UCN3, VBP1, VTN, XBP1, YIPF6, ZG16

Experiment: AIRE OE MOUSE GSE12073 CREEDSID GENE 1173 DOWN
